# BA-96-YB32_1uM

Organism: Homo sapiens
Source: Harmonizome dataset NIBR DRUG-seq U2OS MoA Box Gene Expression Profiles
Set type: drug perturbation
Association: gene-drug perturbation associations by differential expression of gene following drug perturbation
Measurement: gene expression by RNA-seq

Dose=1uM (Novartis)

Increased expression (12):
- MYL6 (myosin light chain 6)
- RPLP1 (ribosomal protein lateral stalk subunit P1)
- RPS28 (ribosomal protein S28)
- ARF1 (ARF GTPase 1)
- TIMM8B (translocase of inner mitochondrial membrane 8 homolog B)
- RPL35 (ribosomal protein L35)
- UBA52 (ubiquitin A-52 residue ribosomal protein fusion product 1)
- SPATC1L (spermatogenesis and centriole associated 1 like)
- CHRNA2 (cholinergic receptor nicotinic alpha 2 subunit)
- RPS16 (ribosomal protein S16)
- RPS29 (ribosomal protein S29)
- OVOL1 (ovo like transcriptional repressor 1)
